Set: CPC007 MCF7 6H-ncgc00183371-01-10.0
Species: Homo sapiens
Database: Enrichr library LINCS L1000 Chem Pert
Set type: genes differentially expressed after treatment with a drug or compound
Resource: https://clue.io/

Up-regulated or higher (45):
IGFBP2 GRN ADCY2 ADAMTS8 CCT8 CYP2J2 CLDN7 BCAT2 DCK GADD45B AP3S2 CASP1 CEP76 NKAPD1 ADH5 ATXN7L1 CBLL1 PTK2B ARHGEF18 FDFT1 IL13RA1 ABCA4 COLGALT2 JPT2 L1CAM
IGFBP1 AASS GTF2H3 IL16 PPP2R5D GHR APOA1 CPD TRIM13 CD3E AFF1 ECD ADRA1A ITCH APC2 PLCE1 ACTL7A BIRC2 HUNK TLCD3A

Down-regulated or lower (11):
TFDP1, ZNF862, CTBP2, FRS2, ELP4, CLASP2, INPP1, NRG1, ARHGAP25, H2BC8, CDKN2A
